# CRCGN014_HEPG2_24H:M23

Organism: Homo sapiens
Source: Harmonizome dataset Carcinogenome Chemical Perturbation Carcinogenicity Signatures
Set type: small molecule perturbation
Association: gene-small molecule perturbation associations by differential expression of gene following small molecule perturbation
Measurement: gene expression by L1000 assay

vorinostat 2.5 um perturbation at 24 h in HEPG2 (Carcinogenome)

Increased expression (496):
ALDOC, DNM1, FOXO4, TAC4, PLA2G15, UBE2L6, GNAI2, ST3GAL5, STX1A, ZDHHC6, HMG20B, GNAI1, H2BC12, DFFA, SKIC2, CCND3, LGMN, UBQLN2, CDPF1, CBR1, STIMATE, NIT1, POLD4, PTPN1, H2BC21,
CARMIL1, CEBPZ, MLLT11, TMEM50A, TBC1D10C, MAP7, BPHL, MCOLN1, LSR, STXBP1, CORO1A, ALAS1, TMCO1, AMDHD2, CAB39, TLK2, TCEA2, STAT3, ABCC5, GRWD1, MNAT1, ARFIP2, CCDC92, RSU1, IGFBP3,
TERF2IP, FCHO1, BACE2, ATG2A, DUSP6, TBPL1, GET1, CGRRF1, INTS3, TNFSF9, HMOX1, LRPAP1, LRP10, TLE6, PDE6D, NECAP2, GABARAPL2, ANO10, CCL2, CASP9, GTF2A2, BNIP3L, ORMDL2, KHDC4, ZFP36,
PRKCD, ABCF3, CALM3, EGR1, ZMIZ1, SLC2A6, BORCS6, STK10, IKBKE, SCYL3, CHMP6, MBOAT7, TNFSF12, RTN2, TCF15, COG2, ICAM1, CATSPER2, GRN, SETD3, CNPY4, P4HTM, CYTH1, ATP6V1D, GOLGA7,
SLC25A4, TRAPPC6A, ADGRE5, GM2A, BBC3, RNF170, GCC2, ACTR6, AARS1, ARL3, GPR162, SHOC2, RPS6KB2, CCDC71, TIPARP, STUB1, GPR137B, CD81, SLC25A44, PIM2, MVP, ID2, NME7, KDM3A, SPI1,
CDIPT, ATP1B1, DPH2, ASB6, SPSB3, PPARD, STAT1, GNS, SEMA6C, ZNF646, MALT1, CYP11B2, USP6NL, GIN1, INTS5, MTCH1, ZNF212, SYP, KIF5C, GIPC1, H2AC6, IQCC, UNC93B1, H2BC5, NOSIP,
TIMM17B, RBKS, TRIM37, APBB1, HINFP, GET3, CD9, CLEC16A, BAMBI, DNAJB1, PBXIP1, ACBD4, KCTD5, TRAFD1, DYRK3, FOXC1, TUBD1, GSTP1, LSM1, HIBCH, HESX1, SLC50A1, CRK, UPF2, GNA11,
RPS6KA1, PPM1D, MFSD1, IER2, RAB11FIP1, WDR47, ACP5, CHGB, CYP21A2, MYLIP, WDR44, OSGEPL1, MUC3B, ORC4, CYP2A13, H2BC4, ATP6V0B, KIAA1614, UBE3C, PRPF18, RPA3, DHX40, SUPT4H1, CITED2, TTC1,
AKAP8L, SCPEP1, FPGS, INTS8, ATP6V0D1, CAP1, BCAS4, ELAVL3, ENPP4, CREG1, SHC1, BIN3, SNAP29, YPEL5, SNAPC2, ADGRL1, TFE3, SOWAHC, ZFC3H1, CLDN6, LIAS, RND3, RPS6KB1, OSTM1, SLC8B1,
PLEKHM2, ATG4B, ZNF143, OGA, AAMDC, PCDHA9, NUCB2, NPHS1, FBXL12, LDHC, EXOC2, MYC, RBBP5, KCTD17, FOXO3, GBA1, COPS7A, TNFRSF13B, SIRT7, PAFAH1B2, FAM110D, CMTR1, ATP6V1C1, TTLL3, WHR1,
L2HGDH, COG7, METTL2A, NFKBIL1, ZNF91, GPN3, HELZ, RIOK3, MXI1, ATP1B2, FURIN, RND1, ZBP1, MED13L, UEVLD, CNNM4, MAPK8IP2, ANKS1A, ARMCX4, POLG2, STX7, GOLGB1, SEPHS2, OSTF1, PRUNE1,
PCSK1, NDUFB3, HEXIM1, SETD1A, RUBCN, SGMS1, H2AC7, FAM131A, GOLPH3L, CCDC47, VMP1, ERCC2, SERTAD3, UNC13A, CYP2R1, NUP133, FKBPL, CDKN2D, CCL3L3, RPL10A, PAIP2B, PSMA5, PI4KA, DENND4C, DDB2,
PIK3R3, EBI3, SHARPIN, CHMP1A, YJU2B, SIN3B, DAPK3, PPP2R5A, RASAL2, FDXR, FRS2, CCNA1, VAMP8, HS3ST2, DCAF10, PRKCH, SH3BP1, NEK7, FIG4, IFI27, DYNC2I1, DHDDS, TARS2, PXMP4, NPTN,
GRB2, ZCCHC14, QPCT, MSH5, CRYZL1, AKAP8, ZNF224, KHDC1L, UBE2S, DOK7, BCCIP, IGF1R, PLCH2, YY1AP1, GPC4, AMN, CSNK1G1, CPM, SNIP1, TDRD7, LRCH4, CYP11A1, NPL, UNKL, USP15,
BBS10, HIC1, DSE, ATG101, ARPIN-AP3S2, PTK2, ABHD4, PPP1R13B, ZBTB22, ZNF574, IRF7, IFI6, TPD52-MRPS28, SLC12A9, GTF2B, RPRM, SELENOT, GDE1, NOTCH2NLB, ABHD6, CLSTN3, PAOX, ZNF500, ZNG1A, GCC1,
TSPAN12, GFRA1, SPAG9, TUBG2, TSPAN31, ARMCX5-GPRASP2, TMUB2, LSP1, KCTD13, FBXL15, OARD1, SGCE, CYCS, LIMA1, PEX3, HSD17B14, EEF1AKMT4-ECE2, ZNF7, MAPK3, TRAPPC3, AP5Z1, ZNF394, RNF34, VPS8, ARF3,
MKNK1, ABCG1, DDX10, FTSJ3, GPATCH8, TM7SF2, COG5, ALKBH4, CELF3, KIAA0319, IDUA, NCOA3, FAM117A, HPSE, DHX29, ZBTB7B, FBXO2, SLC6A7, CYP17A1, SIX1, TFCP2, FUT7, HUNK, SPATA7, GNAI3,
HABP4, UBE2H, HDAC4, PLA2G7, GSDMB, SCARA3, UNC45A, TYW2, UBE2W, CYB5R5, MPHOSPH8, ZDHHC13, SLC46A3, KLHL26, RPL8, DUSP14, ETV7, ZBED8, SRPK2, CHST8, SLAMF1, ARVCF, DCAF6, RUNDC3A, GFOD1,
TXNL4B, SALL2, LTB4R, ADGRD2, CDKN2B, ARHGEF3, IP6K1, RFNG, NYNRIN, RAPGEF4, GOLPH3, LMAN2L, NAB2, ATXN2, PFKFB3, RAC2, FGD6, MKLN1, LDHD, PLPPR2, UBR5, RNF167, CABP1, TRIM23, LOC122526780,
KBTBD11, GNB2, PTP4A3, RCE1, DAG1, RBM12B, KIF17, TMEM59L, MYO5A, FAXDC2, C1QB, BCL2L10, TEAD3, PTAFR, VAT1, MAPRE3, CREBL2, RRS1, CLTC, SLC38A6, SCN1B

Decreased expression (436):
SLC5A6, PGM1, SLC35F2, KEAP1, PLOD3, RRAGA, HMGA2, RPIA, SPAG4, ETFB, PSMG1, CNDP2, TRIB3, ADI1, PLEKHJ1, FOSL1, CCDC86, ECH1, PCCB, TIMM9, STAP2, FAIM, GTPBP8, UBE2C, TCTN1,
SPAG7, SUV39H1, SLC25A13, TATDN2, PCBD1, PLK1, TLCD3A, GLOD4, SOAT2, CCNA2, LRRC41, DERA, CHEK1, ITGB5, STAMBP, SACM1L, POLE2, PPP2R3C, LSM6, DCTD, CD320, NNT, PHF2, PSMB10, MAPK13,
MRPS16, CDK4, NFKBIA, CDK1, LOC124907782, TNFRSF21, SQOR, NUP85, FBXO7, TMEM109, ICAM3, DCK, TCERG1, CRYZ, RAP1GAP, SENP6, DSG2, HEBP1, MYBL2, SLC7A5, ACAA1, MICALL1, MELK, MYLK, ANP32B,
ASGR2, TMEM97, B4GAT1, KLHL21, PUF60, MRPS2, LSM5, CRELD2, APOB, AHSG, ATF5, ANXA7, GALE, POLR2I, FOXM1, PSAT1, INSIG1, PROS1, HGD, COL9A2, TSPAN6, SCCPDH, APOA2, SPDEF, ACOT2,
KIF15, ITIH2, SERPINA1, RPS4Y1, CDT1, ENOPH1, TSPAN4, CAPN15, CDC25A, MRPL12, ORM2, ITGAE, PAICS, CA9, TERT, DKK1, AMBP, IGFBP1, LANCL2, ACYP2, PYCR1, OXA1L, FXN, ASPSCR1, APOH,
PROSER1, CX3CL1, IFRD2, SLC20A1, SREK1, NENF, MORC4, TP53, ADORA2B, GNAS, ALDH18A1, DEPDC1, DNAJC9, SLC35B1, USP13, IL4R, NEK3, HMGCS1, RFC3, AURKB, SKA1, TOR1A, LPGAT1, HLA-DOB, NETO2,
UFC1, CD58, RAD54L, CMPK1, SYPL1, IPO5, PPIC, ZBED1, ORM1, SOX4, FBXO5, GTPBP6, FANCG, ERBB3, MATN3, NSD2, HMGCR, F5, SUMO4, MSRA, PIP4K2B, NUBP2, NUP88, MTR, GNPDA1,
EXO1, THOC1, CPNE2, TICAM1, PMM2, PLK4, ASGR1, PTPN3, LYRM1, CASC3, COL18A1, TIMCC, ELOVL2, TPM1, SOX5, ST6GALNAC2, CDKN1B, SRMS, XRCC3, RBM15B, FGFR4, PBLD, MYO19, STEAP1, CHAF1A,
SERPINA7, ZW10, MCM5, AVEN, ALDH5A1, MAPK1IP1L, FOXRED2, SCRN1, MZT2B, PFKL, APOA1, POLK, NUP54, MANEA, ABL1, RWDD2B, HPD, AP4M1, ADGRA3, GTSE1, REEP5, SCMH1, EPCAM, CHAF1B, TEAD4,
CARS2, APOC3, PIGP, SELL, RBP4, TTF2, SLC25A2, SLC2A8, CHURC1-FNTB, DHX35, MRPL3, TFDP1, TRIP13, FDFT1, TNIP1, PPP1R8, NCK2, SHMT2, MLH1, LMNB1, UFL1, TRPV4, MBNL3, DPP3, GBE1,
TMED5, NUP62, POLA2, TOMM34, USP22, FANCC, NAAA, A1CF, OXSR1, RBFA, TIMELESS, CHST10, TTR, DDX3Y, VDAC1, MEX3C, MAPKAPK5, PLA1A, SMC4, BUB1B, EXOSC8, BNIP3, CCNB2, ANKRD44, HJURP,
CDC45, KIF11, MVB12B, CTBP1, PHC2, ASPA, RAB11FIP2, MTARC1, ERAL1, TSKU, MRPL34, SPC25, KANK1, CNPY3, C5, ENOSF1, DDAH1, IDE, IRAK1, COL9A3, AGMAT, ECI2, FHL2, TF, PSMD10,
FABP1, GSTM3, DHFR, STOML2, APOE, LAMC1, NR2F6, FBF1, MAD2L1, MZT2A, GCHFR, SLC25A10, THYN1, TP53I3, IGF2BP2, PRL, MPDU1, FMOD, NFKB1, USP3, SSUH2, WEE1, SERPINC1, NEIL3, LRRC61,
CERS1, PRKRA, SLC25A38, PBK, HBZ, SPATA20, DTX4, HSPD1, ZNF672, DSCC1, CENPN, HIPK2, KCTD15, PODXL2, ANK3, SERPIND1, DECR1, DBF4, TMPO, KDM7A, DNMT3A, CPSF7, CRTAP, ELAC2, QTRT2,
NID1, MOXD1, TOP2A, PMF1-BGLAP, SPRY2, PPIE, SLC35G2, HEATR1, ZBTB38, XRCC6, POLR3E, FCGRT, SRC, CSE1L, CLN6, SNRPA, DTL, KCNF1, DNPH1, FOS, CIDEB, CTDNEP1, NUDT15, FCN1, SHCBP1,
MAP3K11, DUS1L, IFNGR2, RNF208, TTC19, MRPL39, CDK2AP1, CFI, TCOF1, MRPS15, POLE, IL32, CD69, SMARCB1, ZNF32, C2CD2, MGST2, ARSL, MAGED4B, ADSS2, FAM216A, SERPINA4, SDAD1, CAAP1, HADH,
GINS3, PACSIN3, DENND4B, NSMAF, VRK2, SLC25A15, MRPL23, SRSF4, SIGMAR1, ENDOG, IL18R1, E2F1, DONSON, PCK2, VGLL4, BORA, SERPINF2, SETMAR, EREG, SLC1A4, CPB2, KPNA3, ITGA2, SLC7A1, WSB2,
EVI2B, UBE2E3, CMAS, ATP7B, TRAPPC12, NCAPH, FOLH1, NID2, FANCI, TTLL4, MRPL19
